# LJP005 HA1E 24H-dovitinib-3.33

Organism: Homo sapiens
Source: Enrichr library LINCS L1000 Chem Pert
Set type: genes differentially expressed after treatment with a drug or compound
Resource: https://clue.io/

Up-regulated or higher (61):
ABCG1, AKR1C1, AKR1C2, AKR1C3, AQP3, ATP9A, AUTS2, BTG2, CAMK2N1, CCND2, CDKN1A, CEACAM6, CEBPD, COL21A1, COL3A1, COL4A5, DDB2, DMD, FBXO2, FDXR, FEZ1, FGFR2, GPC1, GRIA2, HLA-B,
IFI27, IFI6, IFIT1, IFNGR1, IGFBP7, IGHM, KRT17, KRT5, LMO3, MSRB2, NEFH, NR1H2, OLFM4, PAPSS2, PBX1, PCP4, PLCB1, PTP4A1, RPS27L, RPS6KA2, RUNX3, SCPEP1, SELENBP1, SELENOP, SERPINA1,
SESN1, SFN, SLC6A14, SNAP25, STAT1, TNFRSF10B, TP53I3, TP63, TRIM22, VSNL1, ZMAT3

Down-regulated or lower (66):
EDEM1, ADM, ARHGAP29, MYH10, CDH2, LAMB1, FXYD2, NDRG1, ELP5, COL6A1, NPM1, EIF1AX, NID2, MCAM, LEF1, DUSP6, FOSL1, EMP1, CA12, MMP7, ITGB3, BICC1, SERPINE1, HOXB2, RRS1,
MYC, ASRGL1, DLC1, NRN1, HILPDA, IER3, FABP7, BNIP3, XIST, EPHA3, PHLDA2, SLC3A1, ABCC4, TCF4, ALDH1A1, TNC, AKAP12, PRMT1, BHLHE41, RGS10, TNFAIP2, TNFAIP6, TIAM1, SDC2, KLF6,
CD200, SPON1, LPAR1, IGFBP5, EIF5, VCAN, MLF1, CHSY1, DNM1L, DEFB1, FOLR1, SEPTIN11, STC1, AMD1, GNG11, ELK3
